Organism: Homo sapiens
Source: Enrichr library LINCS L1000 Chem Pert
Set type: genes differentially expressed after treatment with a drug or compound
Resource: https://clue.io/

Up-regulated or higher (80):
- EPOR (erythropoietin receptor)
- GAD2 (glutamate decarboxylase 2)
- PODXL (podocalyxin like)
- PRG4 (proteoglycan 4)
- CAPN1 (calpain 1)
- PLEKHH3 (pleckstrin homology, MyTH4 and FERM domain containing H3)
- TCF12 (transcription factor 12)
- TCTA (T cell leukemia translocation altered)
- PPFIBP2 (PPFIB scaffold protein 2)
- RGS5 (regulator of G protein signaling 5)
- ABCE1 (ATP binding cassette subfamily E member 1)
- POU5F1P4 (POU class 5 homeobox 1 pseudogene 4)
- HDAC6 (histone deacetylase 6)
- RFPL2 (ret finger protein like 2)
- CCKBR (cholecystokinin B receptor)
- TSKU (tsukushi, small leucine rich proteoglycan)
- PSMA7 (proteasome 20S subunit alpha 7)
- FMO5 (flavin containing dimethylaniline monoxygenase 5)
- RPL18 (ribosomal protein L18)
- DGKD (diacylglycerol kinase delta)
- APOC4 (apolipoprotein C4)
- CCNA2 (cyclin A2)
- RECK (reversion inducing cysteine rich protein with kazal motifs)
- PLXDC1 (plexin domain containing 1)
- PRKAR1A (protein kinase cAMP-dependent type I regulatory subunit alpha)
- PKLR (pyruvate kinase L/R)
- TM6SF1 (transmembrane 6 superfamily member 1)
- PKP3 (plakophilin 3)
- DST (dystonin)
- ITGB2 (integrin subunit beta 2)
- CRYGC (crystallin gamma C)
- GABPB1 (GA binding protein transcription factor subunit beta 1)
- ACTB (actin beta)
- SERPINB13 (serpin family B member 13)
- NRTN (neurturin)
- GYS1 (glycogen synthase 1)
- VIPAS39 (VPS33B interacting protein, apical-basolateral polarity regulator, spe-39 homolog)
- CASP6 (caspase 6)
- TAF6 (TATA-box binding protein associated factor 6)
- ASGR2 (asialoglycoprotein receptor 2)
- CA4 (carbonic anhydrase 4)
- LILRB3 (leukocyte immunoglobulin like receptor B3)
- MFSD1 (major facilitator superfamily domain containing 1)
- NR4A3 (nuclear receptor subfamily 4 group A member 3)
- BHLHE40 (basic helix-loop-helix family member e40)
- BRCA2 (BRCA2 DNA repair associated)
- LRPAP1 (LDL receptor related protein associated protein 1)
- CRYGB (crystallin gamma B)
- KIAA0509
- KCNJ16 (potassium inwardly rectifying channel subfamily J member 16)
- ABCF2 (ATP binding cassette subfamily F member 2)
- NRSN2 (neurensin 2)
- ALOX5AP (arachidonate 5-lipoxygenase activating protein)
- SPPL2B (signal peptide peptidase like 2B)
- TANC2 (tetratricopeptide repeat, ankyrin repeat and coiled-coil containing 2)
- PPIA (peptidylprolyl isomerase A)
- ARHGEF17 (Rho guanine nucleotide exchange factor 17)
- DDX3X (DEAD-box helicase 3 X-linked)
- ALDH1A3 (aldehyde dehydrogenase 1 family member A3)
- TALDO1 (transaldolase 1)
- H2BC8 (H2B clustered histone 8)
- BLCAP (BLCAP apoptosis inducing factor)
- ST8SIA3 (ST8 alpha-N-acetyl-neuraminide alpha-2,8-sialyltransferase 3)
- APOE (apolipoprotein E)
- NQO2 (N-ribosyldihydronicotinamide:quinone dehydrogenase 2)
- CDC14A (cell division cycle 14A)
- ISG20L2 (interferon stimulated exonuclease gene 20 like 2)
- DDR2 (discoidin domain receptor tyrosine kinase 2)
- PODNL1 (podocan like 1)
- RFX1 (regulatory factor X1)
- CDS2 (CDP-diacylglycerol synthase 2)
- SPICE1 (spindle and centriole associated protein 1)
- RADX (RPA1 related single stranded DNA binding protein, X-linked)
- IDH2 (isocitrate dehydrogenase (NADP(+)) 2)
- IL12A (interleukin 12A)
- NPHP4 (nephrocystin 4)
- CD8B (CD8 subunit beta)
- PLXNA1 (plexin A1)
- ITPR1 (inositol 1,4,5-trisphosphate receptor type 1)
- NPAS2 (neuronal PAS domain protein 2)

Down-regulated or lower (44):
CMKLR1, ME2, GADD45B, SSBP2, OSER1, ENPP1, RFC2, ASF1A, DFFB, BCR, APC2, CDKN2D, CAPRIN1, ARID4A, ECD, TSPAN3, CTNND1, NRG1, CMAS, ZNF10, ARHGAP26, CTTN, KHDRBS3, ATP6V0E1, MAPKAPK5-AS1,
GET1, CDC14B, CASP1, FLJ42627, PRY, DCK, AKT1, DPP6, ERAL1, EXT2, KAT7, CCNC, ADH5, CHD3, CD28, FGF14, CDC42EP2, CHML, CCND3

Gene list: CPC006 HA1E 24H-pik-90-10.0
